ADAM30
Homo sapiens, Harmonizome dataset LINCS L1000 CMAP CRISPR Knockout Consensus Signatures

ADAM metallopeptidase domain 30 (NCBI Entrez Gene Database, 11085)

Link: https://ncbi.nlm.nih.gov/gene/11085
Set type: gene perturbation
Association: gene-gene associations by differential expression of gene A following perturbation of gene B
Measurement: gene expression by L1000 assay

Increased expression (250):
HSPA1A IFI27 LYPD1 PEG10 CRYAB TM4SF1 HSPB8 RNF167 IFI6 SLPI HSPB1 LGALS3BP SULT1C2 HTRA1 ATF3 STC2 ASS1 AMOTL2 CHAC1 TIMM22 PLAAT3 SERPINB2 CXCL2 AMIGO2 H2BC5
ISG15 ECM1 PLK2 MMP1 FOLR1 CITED2 TFPI2 AHNAK2 SUPV3L1 KLK5 XIC DNAJA3 CTSD SGCE IFIT1 ARHGAP29 IFIT3 TNNT1 CDKN1A ANXA3 MT2A IFI44L FUT8 DHRS2 BMP2
L1CAM EDN1 TUBA4A PLEKHM1 RND3 RPS27L OLFML2A DDIT3 TENT5A ADGRG2 MGLL ARMCX1 RTN2 PXDN SCG5 SLC38A1 CLTB THBS1 SCGB2A1 AMDHD2 BST2 S100P SST GPX3 H2AC6
IFI44 LOXL2 PPP1R15A LRRC17 ITGA3 ZNF91 IFRD1 NSG1 HMGN3 CTSA EXT1 FLRT3 TIMP2 GBA1LP TOX CSRP1 ARMCX6 TNIP1 MSLN SQSTM1 TAX1BP3 TIPARP BCAT2 PNMA2 PITX3
MT1F TUFT1 FN1 WARS1 CRABP2 MAP1LC3B PAPSS2 GATA6 HCFC1R1 INPP4B CDH6 FST KCNK12 HMOX1 TPM4 MX1 QPRT MAGED2 CFB MT1H F2RL1 LDOC1 ITPRID2 NXN ATP6V0E1
ADIRF SEMA3B NEU1 GJA1 DMTF1 DKK1 PIEZO2 CAV1 BCAR3 CCL20 MAST4 ELF4 MVP MYOF VAMP8 CEBPB MATN2 KDM6A POLR2D IER5 EPHA2 SPINK1 CPE RRAD NUPR1
MNAT1 ITGAV POLDIP2 SEZ6L2 ASNS LAMB3 FGFR1 FAM110B RALA MIR22HG PXDC1 FOSL1 ADAMTS1 PSMA7 MNT KLK7 MDK STUB1 PARP12 ZBED2 MICB MT1G CRCT1 NR2F6 UBR4
IRF7 SOWAHC RRAGD MT1HL1 CYB5R1 PAGE1 AKR1B1 GADD45A FTH1 WT1 MAP4K4 TNS3 DNAJB2 EGR1 ARHGEF2 AHR VPREB1 FABP4 MALL GPR137B GAB2 GULP1 RABAC1 UPP1 TSPAN8
ABHD4 RAB5IF ABCC3 OASL GALNT6 HOXD1 ID3 IGLL1 CD22 AKR1B10 RRBP1 DOK5 RHOD OAS1 TNNC1 EHD2 INHBE KRT14 SNAI2 SARS1 NRCAM NPC1 SMC1A NPIPB3 IRX5
G0S2 SIX1 ALOX15B ZNF232 OBSL1 CTNS TGM1 CLEC3B OSBPL9 SKIC2 HOMER3 COG7 CA2 NR0B1 MINK1 YTHDF1 TNFRSF12A PLIN2 MPHOSPH6 KLK10 BCAT1 ARMCX3 SLC18A1 C21orf91 WSB1

Decreased expression (250):
RPS4Y1, XPO7, MMP12, KDM5D, LTF, IKZF1, MFHAS1, FGFR3, RARRES1, EIF1AY, NTRK2, TMEM158, SORD, GLUL, HOXC6, NELL2, RAD23B, MAP7, CLDN8, TFF3, SERPINF1, RBM3, MAN1C1, GCLC, ALDH1A1,
SELL, MYB, SFRP1, LEF1, NUDT11, NFATC3, MAP3K5, PRC1, IDH2, PRKCB, HLA-DQA1, EPHX2, CCR2, NKX3-1, CD2, SERPINB9, C1orf115, ZBTB18, CSGALNACT1, LYN, ESRP1, SORL1, AKAP7, SKP2, F12,
LCK, PRKDC, LMNB1, PTCH1, CSRP3, MYCL, NDRG2, ECI2, NEK2, ALDH5A1, IL27RA, NPM3, PRF1, SLC25A37, CD14, TOP2A, RAB25, SIAH2, DDX3Y, ACSL5, CDS1, CPQ, DUT, TOX3, FYB1,
CPOX, SDC2, DCXR, SUCLG2, RAB40B, MSMB, SERINC5, APLP2, CCL19, ASRGL1, NUCKS1, SPARC, BCLAF1, GZMB, GALNT12, MAP2K6, HSD11B1, CHN1, BCL11A, SLC27A5, IKBKE, LY6D, RGS10, UNG, SERPINB3,
CD3E, CYP2B6, DDHD2, SLC4A1, PCDH9, IL2RB, MAOA, PTPRN2, SLC5A6, RNASE6, A2M, ABHD2, UBE2S, ALDH9A1, CHPT1, CCR1, NCAPD3, HMGB2, CDH3, TBC1D31, PSRC1, TIMELESS, BCL11B, EXPH5, ALAD,
LRIG1, SRSF1, HNRNPA0, PPP2R5C, NIPSNAP2, COPS7A, TGM2, TMPRSS2, PDE4B, OLFM1, P2RX5, AKT3, EIF2AK2, NRGN, MOXD1, USP14, AMACR, CHST2, OAT, VSNL1, ABHD10, ANP32A, AQP9, PSD3, GIMAP5,
ELOVL5, ALDH3A1, TXNL4B, LY75, S100A9, BCL2L14, LIG1, FAM3C, SERPINB4, FASN, S100A8, TAL1, GRHL2, VCAN, CCNA2, DHRS3, TNC, DPYD, SLC27A2, SEMA4A, ELP1, MTARC2, ELOVL6, IRF6, CD209,
PSMD3, RRM1, ECPAS, CTNNA2, PRAME, PGM1, KRT6A, KRT15, PRPF19, LTB, ITK, SKAP1, IMPA2, HSD17B6, THYN1, FABP7, GLTP, GLUD2, GTPBP8, KIF20A, LGR5, ZFP36L2, MRTFB, CAMKK2, PACSIN3,
TBL1XR1, LBR, ACAT1, CD6, SLC16A1, SMCHD1, UAP1, POLE2, HDHD5, CYP2C9, MYH11, GLG1, SPRR1B, RESF1, RAPSN, TFCP2L1, F3, H2AX, SEPHS1, CTR9, MUC4, PCCA, HLA-DOB, GABRP, HMGB1,
GATA2, CHI3L2, HSD17B4, FBXW2, F5, CLDND1, RACGAP1, PLA2G7, ANKS1B, HOXA10, PBK, SERBP1, DSG3, GZMA, TMEM204, CD99, ANXA6, NFAT5, TRIP13, PUS7, FRAT2, FCER1A, TMCC2, TENT5C, ICMT
